wortmannin-6959
Homo sapiens, Harmonizome dataset CMAP Signatures of Differentially Expressed Genes for Small Molecules

Set type: small molecule perturbation
Association: gene-small molecule associations by differential expression of gene following small molecule perturbation
Measurement: gene expression by microarray

Increased expression (99):
STON1, ZFP36L2, C6orf47, VAMP1, DYRK3, PLEKHB1, BLVRA, MAFF, NDE1, COQ8A, JRK, RFTN1, COQ7, CDH8, CLIC2, RAB2A, MSMB, IGL, IFI6, SF3A2, KLHL24, KATNB1, ASB1, HBP1, RTN2,
TMT1A, BCAM, CTNND2, GLRX, FRMPD1, MED25, CYLD, FGGY, C22orf46P, RAD51B, BCL2L11, NAGPA, DCAF11, IRS2, RCAN1, FAS, IFITM1, CASP1, CALHM2, TMOD1, ALDH3B1, RP2, CLCN7, CCNG2, EHBP1L1,
IFIT1, CDKL1, PCDHB17P, KLF9, NR2F1, VIPR1, HPN, LPCAT3, EFEMP1, EGR1, COL9A3, KRT19P2, N4BP2L2, IRF9, G6PC3, ZBTB40, SBNO1, DTX2, YPEL5, PLPP3, OR7E47P, OAS1, IKBKB, ORAI3, FZR1,
ZNF75D, DCX, C14orf93, KIZ, DELE1, BNIP3L, WDR62, TK2, SLAMF8, KHDRBS2, C21orf91, INPP5K, RPS6KA5, ATG13, ABHD2, HERC5, YLPM1, BTRC, FKBP1B, VASH1, FCMR, CDC25C, RIGI, ST7

Decreased expression (97):
- RRP15 (ribosomal RNA processing 15 homolog)
- NVL (nuclear VCP like)
- ERN2 (endoplasmic reticulum to nucleus signaling 2)
- EDC4 (enhancer of mRNA decapping 4)
- TMEM183A (transmembrane protein 183A)
- CLUHP3 (CLUH pseudogene 3)
- RSPH14 (radial spoke head 14 homolog)
- MACIR (macrophage immunometabolism regulator)
- BMAL2 (basic helix-loop-helix ARNT like 2)
- RIBC2 (RIB43A domain with coiled-coils 2)
- SLC38A12 (solute carrier family 38 member 12)
- SLC39A14 (solute carrier family 39 member 14)
- PROS1 (protein S)
- CTSC (cathepsin C)
- FICD (FIC domain protein adenylyltransferase)
- PER3 (period circadian regulator 3)
- BAGE (B melanoma antigen)
- SNHG3 (small nucleolar RNA host gene 3)
- C9orf40 (chromosome 9 open reading frame 40)
- RRN3 (RNA polymerase I transcription factor RRN3)
- IRAK4 (interleukin 1 receptor associated kinase 4)
- OXTR (oxytocin receptor)
- SCYL2 (SCY1 like pseudokinase 2)
- VASH2 (vasohibin 2)
- SULT2B1 (sulfotransferase family 2B member 1)
- NOC3L (NOC3 like DNA replication regulator)
- CAMKMT (calmodulin-lysine N-methyltransferase)
- XRCC3 (X-ray repair cross complementing 3)
- CYP27B1 (cytochrome P450 family 27 subfamily B member 1)
- ITGA5 (integrin subunit alpha 5)
- CPAP (centrosome assembly and centriole elongation protein)
- TP53BP2 (tumor protein p53 binding protein 2)
- TUBGCP5 (tubulin gamma complex component 5)
- UAP1L1 (UDP-N-acetylglucosamine pyrophosphorylase 1 like 1)
- MICALL2 (MICAL like 2)
- SEMA4A (semaphorin 4A)
- ATG7 (autophagy related 7)
- LPCAT1 (lysophosphatidylcholine acyltransferase 1)
- ZNF324 (zinc finger protein 324)
- DNAL4 (dynein axonemal light chain 4)
- NCS1 (neuronal calcium sensor 1)
- CCDC86 (coiled-coil domain containing 86)
- CPSF7 (cleavage and polyadenylation specific factor 7)
- SPAG7 (sperm associated antigen 7)
- GIT1 (GIT ArfGAP 1)
- USP36 (ubiquitin specific peptidase 36)
- ZBTB38 (zinc finger and BTB domain containing 38)
- MMP15 (matrix metallopeptidase 15)
- STEEP1 (STING1 ER exit protein 1)
- NR1D2 (nuclear receptor subfamily 1 group D member 2)
- PARD6A (par-6 family cell polarity regulator alpha)
- MACO1 (macoilin 1)
- ZNF253 (zinc finger protein 253)
- CAPN15 (calpain 15)
- GTF2A1 (general transcription factor IIA subunit 1)
- H2BC4 (H2B clustered histone 4)
- EYA2 (EYA transcriptional coactivator and phosphatase 2)
- NECAB3 (N-terminal EF-hand calcium binding protein 3)
- RBM42 (RNA binding motif protein 42)
- KPNA4 (karyopherin subunit alpha 4)
- RRS1 (regulator of ribosome synthesis 1)
- ZNF205 (zinc finger protein 205)
- HEATR3 (HEAT repeat containing 3)
- IFRD1 (interferon related developmental regulator 1)
- PLEKHM2 (pleckstrin homology and RUN domain containing M2)
- CCDC25 (coiled-coil domain containing 25)
- MCOLN3 (mucolipin TRP cation channel 3)
- ARMC6 (armadillo repeat containing 6)
- KCNF1 (potassium voltage-gated channel modifier subfamily F member 1)
- PHLDA2 (pleckstrin homology like domain family A member 2)
- ZNF675 (zinc finger protein 675)
- CHST10 (carbohydrate sulfotransferase 10)
- SLC46A3 (solute carrier family 46 member 3)
- AGPAT3 (1-acylglycerol-3-phosphate O-acyltransferase 3)
- ZNF767P (zinc finger family member 767, pseudogene)
- BCORL1 (BCL6 corepressor like 1)
- TXLNA (taxilin alpha)
- INF2 (inverted formin 2)
- FAAP24 (FA core complex associated protein 24)
- RLIG1 (RNA 5'-phosphate and 3'-OH ligase 1)
- PTPN13 (protein tyrosine phosphatase non-receptor type 13)
- MAMLD1 (mastermind like domain containing 1)
- CYP26A1 (cytochrome P450 family 26 subfamily A member 1)
- EXOC5 (exocyst complex component 5)
- RWDD3 (RWD domain containing 3)
- ELOVL4 (ELOVL fatty acid elongase 4)
- BYSL (bystin like)
- NUP42 (nucleoporin 42)
- URB2 (URB2 ribosome biogenesis homolog)
- PLCG2 (phospholipase C gamma 2)
- POLR3B (RNA polymerase III subunit B)
- DDX54 (DEAD-box helicase 54)
- BCCIP (BRCA2 and CDKN1A interacting protein)
- METTL8 (methyltransferase 8, tRNA N3-cytidine)
- CERK (ceramide kinase)
- HCFC2 (host cell factor C2)
- EOGT (EGF domain specific O-linked N-acetylglucosamine transferase)
